CRCGN017_MCF10A.TP53.M_24H:P18
Homo sapiens, Harmonizome dataset Carcinogenome Chemical Perturbation Carcinogenicity Signatures

ifosfamide 11.24 um perturbation at 24 h in MCF10A.TP53.M (Carcinogenome)

Set type: small molecule perturbation
Association: gene-small molecule perturbation associations by differential expression of gene following small molecule perturbation
Measurement: gene expression by L1000 assay

Increased expression (12):
- DYRK3 (dual specificity tyrosine phosphorylation regulated kinase 3)
- PLCB3 (phospholipase C beta 3)
- INTS3 (integrator complex subunit 3)
- RASIP1 (Ras interacting protein 1)
- MFAP4 (microfibril associated protein 4)
- FAT4 (FAT atypical cadherin 4)
- SOCS2 (suppressor of cytokine signaling 2)
- RPRD1A (regulation of nuclear pre-mRNA domain containing 1A)
- DFFA (DNA fragmentation factor subunit alpha)
- INTS13 (integrator complex subunit 13)
- IDH3A (isocitrate dehydrogenase (NAD(+)) 3 catalytic subunit alpha)
- CENPE (centromere protein E)

Decreased expression (38):
- CHIC2 (cysteine rich hydrophobic domain 2)
- POLR2I (RNA polymerase II subunit I)
- IARS2 (isoleucyl-tRNA synthetase 2, mitochondrial)
- RNF167 (ring finger protein 167)
- PCNA (proliferating cell nuclear antigen)
- NVL (nuclear VCP like)
- TBCB (tubulin folding cofactor B)
- C1QBP (complement C1q binding protein)
- MEA1 (male-enhanced antigen 1)
- NT5DC2 (5'-nucleotidase domain containing 2)
- TMEM147 (transmembrane protein 147)
- TMEM230 (transmembrane protein 230)
- IGFBP7 (insulin like growth factor binding protein 7)
- FBXO28 (F-box protein 28)
- ACTN4 (actinin alpha 4)
- DEGS1 (delta 4-desaturase, sphingolipid 1)
- WDR26 (WD repeat domain 26)
- ACAP1 (ArfGAP with coiled-coil, ankyrin repeat and PH domains 1)
- ERCC5 (ERCC excision repair 5, endonuclease)
- SDHAF1 (succinate dehydrogenase complex assembly factor 1)
- COG7 (component of oligomeric golgi complex 7)
- AGBL2 (AGBL carboxypeptidase 2)
- SUN2 (Sad1 and UNC84 domain containing 2)
- FKBP1C (FKBP prolyl isomerase family member 1C)
- CFAP298 (cilia and flagella associated protein 298)
- NGRN (neugrin, neurite outgrowth associated)
- LIN37 (lin-37 DREAM MuvB core complex component)
- ITGAL (integrin subunit alpha L)
- SERGEF (secretion regulating guanine nucleotide exchange factor)
- AKTIP (AKT interacting protein)
- ITPA (inosine triphosphatase)
- CD74 (CD74 molecule)
- TSGA10 (testis specific 10)
- CNIH4 (cornichon family member 4)
- OSTM1 (osteoclastogenesis associated transmembrane protein 1)
- UBA2 (ubiquitin like modifier activating enzyme 2)
- PANK2 (pantothenate kinase 2)
- ESF1 (ESF1 nucleolar pre-rRNA processing protein)
